Organism: Homo sapiens
Source: Harmonizome dataset CMAP Signatures of Differentially Expressed Genes for Small Molecules
Set type: small molecule perturbation
Association: gene-small molecule associations by differential expression of gene following small molecule perturbation
Measurement: gene expression by microarray

Increased expression (99):
SERPINE1, SMAD3, ING2, TTLL7, ATP9A, KCNJ5, BCL2, DHX34, FGF5, SEC61A2, SLC6A13, SPON1, H4C4, MXD4, TMEM140, TSPAN9, RASGRP2, CFLAR, DUSP4, ADGRB1, PLCG1, COL6A1, PDPR, FBXW10B, HDAC11,
EFR3B, HMG20B, SP4, MAP4, ALDH1A3, CLEC4M, GP5, H2AC17, KLK13, VSNL1, LRRC15, GRHL2, NEUROD4, NRP2, RUFY3, KIF3A, CASP10, MAB21L4, SDHB, PRPH, ITGA10, GLI3, ENPEP, PAX5, KLF3,
COL10A1, HECW1, SLC35E2A, CIB2, LRRC31, CYLC1, NUP188, PLAAT4, ITIH2, H2AX, ESRP2, DEFA4, LTBP2, IL5RA, GAB1, MYOZ3, VPS45, CCND2, KIF1C, SRC, TCAF1, MPP2, CNTNAP1, A2M, USP18,
IRF2BP1, LTBP1, OMG, EML2, NXPH4, SLC22A5, SNAPC5, FCAR, GOLGA2P5, IFNA17, GPRIN2, SPTBN1, LRAT, GZMK, TBCD, TSBP1, HFE, RAB6B, NFKB2, IRF4, SLC6A2, LMO1, SEMA6B, MYO1E

Decreased expression (100):
ABCA7 ABHD17B ABHD4 ACOX2 ACP6 ACTR3B AMDHD2 APOBEC2 ART1 ASAP1 ASTE1 ATG2B BICRA BPI C1QTNF3 CA11 CAPN1 CCL4 CD48 CD70 CDKN1A CLIP2 CNTLN CNTN1 DEF8
DNM3 DOK5 DTX4 DUSP2 ELP5 ENTPD7 ERCC8 ERO1B EXD3 FBP1 FBXO31 FMOD GNB1L GPR19 GRIP2 GSTCD HYAL2 IGF2BP2 IL11RA INCENP KCNMB3 LATS1 LHFPL6 LSM14B LTC4S
LY6G6C MC1R MICOS10P1 MIR22HG MRTFB MTRF1 MUL1 NAGPA NDE1 NLRX1 NSUN3 PENK PGP PHC1 PIPOX PITPNM1 PLA2G12A PLCD1 PMFBP1 PRSS53 RAB33A RAPGEFL1 RECQL4 RHBDF2 RNF122
RNF19A RWDD2A SENP7 SGCG SHARPIN SLC25A23 SLITRK5 SMPD2 ST8SIA4 STIMATE SUOX SYNC TEDC2 TLR8 TNFRSF10D TNFRSF12A TNFSF13 TRABD TRAIP TRANK1 TRIM25 URGCP XAB2 ZNF250 ZSCAN5A

Gene list: tetramisole-2489
